Organism: Homo sapiens
Source: Enrichr library RNAseq Automatic GEO Signatures Human
Set type: genes differentially expressed between conditions of a GEO RNA-seq study

Up-regulated or higher (250):
IRF1, AK4, CPT1A, CNTNAP3B, SLC25A20, BCCIP, PLIN2, PFDN2, FHOD3, CABLES1, SLC45A3, HSDL2, JUN, CHMP4B, ANGPTL4, ITGB5, BORCS7-ASMT, FABP5P7, HMGCS2, AKR1C2, TBL1X, MCUB, SDC4, PRKCA, ACADVL,
TAGLN2, PRSS12, MAP2K3, UBE2QL1, LYAR, ITGA6, LPCAT3, GDE1, CLCF1, HYCC1, RRP1, TFPI2, WDR74, PI4KB, ZNF436, ZDHHC3, LYPD3, PELO, TMEM135, NR2C1, TRAK1, FABP5, TXNDC5, GCN1, CEACAM1,
TES, SLC30A1, BTBD8, PDK4, SLC14A1, KLF6, TMC7, TOMM5, HSPA5, TRIM25, CHMP2B, BTG1, MTAP, PTHLH, SERINC2, NR1D1, APOC1, DHCR24, RDH10, CDC42EP4, CXorf38, PLAAT3, ITGA2, HPCAL1, GRPEL1,
ZNF341, FABP4, FERMT1, PI4KAP1, NFE2L3, IL1A, ITPRIP, PTGES, APOL6, SLC6A15, CREB3L3, NBPF10, STK10, STK17B, KLF11, USP3, TINAGL1, ELOVL6, CSF2, RHEB, COL6A2, PSMD2, PFN1, ANXA5, LAMA4,
CD36, FOXC2, PXDC1, CXCL3, PKIA, ACSL3, MYBL2, NADK, SYNJ2, DLC1, BMP2, AGPAT2, MCL1, FYB1, ADAM19, ATF3, LY6K, CACNA1E, RBM47, ANGPTL2, SRCIN1, ELOVL1, DEGS1, KLF13, HSD17B4,
MUC5AC, MAP3K5, B4GALT3, AMIGO2, GPC1, KCNE5, MPRIP, MYH9, RAB5IF, SLC27A4, SEPTIN9, ITGA3, CHST11, TSPAN12, COTL1, ARK2C, CTSL, OXSR1, SLC2A13, PLAUR, KLF10, ATP2B4, ARL4D, ETV4, POU2F1,
GREB1L, VDAC1, S100P, ESRRA, TAP2, VASP, USP26, TNFRSF1B, MEF2D, AQP3, PHLDA3, EIF1B, KCNK3, SLAMF9, ETFA, NCOA7, MMD, ECH1, OFCC1, FRMD8, WSB2, C11orf86, PAX8, ST3GAL1, OAF,
AKR1C3, IGHVII-30-43, RDH5, NRP2, RP11-551L14.4, PLIN4, HPDL, CLMP, NPAS2, VMP1, RBPMS, COL6A1, MMP19, PNP, PDK1, LBH, SH3BGRL3, AQP7, MYH15, BRINP2, DYNLT1, LY6E, ALAS1, POR, PGM1,
PEMT, COLEC12, ADGRG1, PTP4A2, EML5, PPP1R1A, OLAH, RETSAT, EIF1, IL37, SERPIND1, NOP16, RRP9, TFF2, MYC, EFHD2, TMED5, TUFT1, S100A2, TRAF3IP2, TSC22D1, NOP56, AREG, HMGA1, KLF4,
FOSL1, NLK, SLC20A1, SPOCK1, SRPX, BMP6, EMP1, WHAMM, ACSL4, IFFO2, UBE2R2, TNFAIP8, AMOTL2, MLKL, ETFDH, HABP4, ITGB7, ADRB2, AKR1C1, CORO2B, OAS1, SLCO3A1, EIF5A, ACAA2, IGF2BP3

Down-regulated or lower (250):
AASS, ABCA13, ABCB6, ABCB9, ADGRL3, AHRR, AIF1L, ALDH6A1, ANKRD1, ANKRD28, ARG2, ARHGAP18, ARHGEF10, ARHGEF17, ARHGEF3, ARID5B, ARL4C, ARPIN, AS3MT, ASB9, ASF1B, ASNS, ATF7IP, ATOH8, AXIN2,
BDH1, BMF, BMX, BTBD19, BTBD8, C1R, C5orf24, CCDC78, CCL2, CDK6, CDKN2C, CIC, CKB, CLIP3, CLIP4, CNIH2, COL5A1, COL8A2, CORO2A, CRYBG1, CTD-2318O12.1, CTDSP2, CUX1, CXXC5, DAPK2,
DDR2, DENND2B, DENND5B, DHRS3, DHTKD1, DKK3, DNAJC22, DSC3, DVL2, EFEMP1, EGLN3, EIF5A2, ELL2, EPHA7, ERCC6, EVI2B, F2R, FAM111A, FAM20C, FAM3C, FAXC, FGFR3, FHIP1A, FSTL5, FTH1P10,
FXYD7, FZD1, GAB2, GABARAPL1, GAS2L1, GASK1B, GLI1, GLIS3, GOLGA6L9, GOLGB1, GPNMB, GPX8, GRAMD2B, GUSBP9, H2AC19, HFE, HMGB2, HOGA1, HOXB3, HOXC13, IDH2, IDS, IFT70B, IFT80, IFT81,
IL17RD, INKA2, INPPL1, IQCE, IQGAP2, IRF7, ITPRID2, KAT2B, KCNT2, KCTD7, KIAA1755, KIF13A, KLF15, KLHL5, KMO, LHX4, LIFR, LINGO2, LMNTD2, LOC102724560, LOXL4, LPCAT2, LRP1B, LRRC7, MACF1,
MACROH2A2, MALT1, MAP1A, MAP3K1, MBOAT7, MCC, MCOLN3, MGP, MMUT, MON1B, MPP2, MT1X, MT2A, MXD3, NDRG4, NEURL1B, NINL, NUAK1, OLFML2A, OLFML3, ONECUT2, PAM, PCDHB5, PCOLCE, PDE4B,
PDGFB, PDP1, PHGDH, PHLPP1, PIMREG, PJA2, PKD1L2, PLCXD1, PLEKHO1, PLK2, PLPP3, POU6F2, PPARA, PRKACB, PRKD1, PRRT2, PSIP1, PTCHD4, PTK7, PTPN14, PTPRZ1, RAB36, RASSF4, REEP2, RGS12,
RGS3, RNF213, ROBO1, RP11-15K19.2, RP11-29H23.5, RP11-561B11.2, RTKN2, RUNX2, SCN1B, SDC2, SEMA6C, SHC4, SHROOM3, SIDT2, SIPA1L2, SLC12A8, SLC25A29, SLC25A42, SLC27A1, SLC2A1, SLC35E2B, SLC44A1, SLC44A2, SLC9A7, SMAD7,
SNAP23, SNED1, SRC, ST3GAL5, ST6GALNAC5, STAT3, STMN1, STON1, SUGT1P3, SV2A, SYNE1, SYNE3, SYTL2, TBXA2R, TCAF1, TCTN1, TENM2, TENT5A, TENT5B, TFAP2A, TIA1, TLE4, TMEM132A, TMEM244, TMEM38A,
TNFRSF11A, TNS3, TOX2, TP53INP1, TRIM2, TRIML2, TTLL3, TWIST1, TXNIP, ULK2, VANGL2, VAV3, VDR, VIT, VMAC, WNT5A, ZBTB18, ZFHX3, ZMYM3, ZNF362, ZNF43, ZNF469, ZNF516, ZNF608, ZNF816-ZNF321P

Gene set: Ppar Agonist Rosiglitazone Paracrine GSE115221 3
Study: GSE115221
